CPC008 VCAP 6H-BRD-K20492338-10.0
Homo sapiens, Enrichr library LINCS L1000 Chem Pert

Set type: genes differentially expressed after treatment with a drug or compound
Resource: https://clue.io/

Up-regulated or higher (23):
- ABL1 (ABL proto-oncogene 1, non-receptor tyrosine kinase)
- APRT (adenine phosphoribosyltransferase)
- ARHGAP28 (Rho GTPase activating protein 28)
- ARRB2 (arrestin beta 2)
- AVIL (advillin)
- BATF (basic leucine zipper ATF-like transcription factor)
- CA12 (carbonic anhydrase 12)
- CACYBP (calcyclin binding protein)
- CBFA2T2 (CBFA2/RUNX1 partner transcriptional co-repressor 2)
- CCDC40 (coiled-coil domain 40 molecular ruler complex subunit)
- CHRDL1 (chordin like 1)
- CRYGA (crystallin gamma A)
- DBP (D-box binding PAR bZIP transcription factor)
- DLGAP4 (DLG associated protein 4)
- DSG2 (desmoglein 2)
- FAM131B (family with sequence similarity 131 member B)
- FOXG1 (forkhead box G1)
- GNB5 (G protein subunit beta 5)
- GRM1 (glutamate metabotropic receptor 1)
- HCG4 (HLA complex group 4)
- NAXD (NAD(P)HX dehydratase)
- NOTCH1 (notch receptor 1)
- XBP1 (X-box binding protein 1)

Down-regulated or lower (8):
NOLC1 PARM1 NPRL3 RAB3GAP2 ACTL7A NRXN2 FEZ2 KDM3A
